Organism: Homo sapiens
Source: Enrichr library LINCS L1000 Chem Pert
Set type: genes differentially expressed after treatment with a drug or compound
Resource: https://clue.io/

Up-regulated or higher (59):
CA14, CCL25, CHML, DTNA, EDA2R, ERC2, FGA, HAVCR1, ITGA4, ITGBL1, L1CAM, MAP2K2, MAP2K3, MBNL1, MEIS3P1, MLNR, MT1G, MTMR7, NBR1, NCR3, NPAS2, NQO2, OTOF, PAX4, PEX1,
PKLR, PLCE1, PLP1, PLSCR2, PLXDC1, PLXNA1, PODXL, POLR3F, PPP1R14B, PTMA, RFPL2, RFX1, RGS5, RNASEH2A, RPL18, SIKE1, SLC22A1, SLC29A1, SLC30A10, SLC38A7, SLC3A2, SNAPC3, SOX11, SPINK2, SQLE,
SRC, SSTR3, TAF6, TALDO1, TANC2, TBXA2R, TG, WNT7A, WSB2

Down-regulated or lower (59):
ABCA2, ABCA5, ABCA6, ADAM3A, ADI1, AMACR, AMIGO2, AMZ2, ANK1, ANKRD12, APRT, ARHGAP15, ARHGAP25, ARHGEF18, ASGR2, ASH1L, ATP6V0E2, ATP6V1E1, BHLHE40, BLOC1S1, BLVRA, BRCA2, C6orf62, CALCB, CAPNS1,
CAPRIN1, CASP2, CCDC81, CEACAM5, CNOT4, COASY, CPNE6, CSPG4, CSTF1, DLEC1, DYNC2LI1, EFHD1, EML3, FAM222B, FAM53B, FCAR, FXR1, FYN, GFAP, H2AC11, HERC6, HESX1, ICAM3, LAMA3, MAPKAPK2,
NPEPL1, NTRK2, NUP133, PIN1, PLEKHJ1, PPWD1, PRKAR1B, SGCB, SKIC2

Gene list: CPC015 ASC 24H-bithionate sodium-10.0
